CPC012 PC3 24H-ossk 647368-10.0
Homo sapiens, Enrichr library LINCS L1000 Chem Pert

Set type: genes differentially expressed after treatment with a drug or compound
Resource: https://clue.io/

Up-regulated or higher (87):
- HAVCR1 (hepatitis A virus cellular receptor 1)
- APOE (apolipoprotein E)
- SPEN (spen family transcriptional repressor)
- DCAF11 (DDB1 and CUL4 associated factor 11)
- MAP2K2 (mitogen-activated protein kinase kinase 2)
- HIGD1B (HIG1 hypoxia inducible domain family member 1B)
- DKK3 (dickkopf Wnt signaling pathway inhibitor 3)
- NRXN2 (neurexin 2)
- ARHGEF3 (Rho guanine nucleotide exchange factor 3)
- HSD17B11 (hydroxysteroid 17-beta dehydrogenase 11)
- CDK10 (cyclin dependent kinase 10)
- CRAT (carnitine O-acetyltransferase)
- EPS8 (EGFR pathway substrate 8, signaling adaptor)
- MPIG6B (megakaryocyte and platelet inhibitory receptor G6b)
- ODR4 (odr-4 GPCR localization factor homolog)
- P4HA2 (prolyl 4-hydroxylase subunit alpha 2)
- HEG1 (heart development protein with EGF like domains 1)
- TLCD3A (TLC domain containing 3A)
- HIGD2A (HIG1 hypoxia inducible domain family member 2A)
- NPAS1 (neuronal PAS domain protein 1)
- NR2F6 (nuclear receptor subfamily 2 group F member 6)
- EXOG (exo/endonuclease G)
- RNF34 (ring finger protein 34)
- IL16 (interleukin 16)
- NOX4 (NADPH oxidase 4)
- UBAP2L (ubiquitin associated protein 2 like)
- EI24 (EI24 autophagy associated transmembrane protein)
- DTNA (dystrobrevin alpha)
- CFH (complement factor H)
- INVS (inversin)
- SMC1A (structural maintenance of chromosomes 1A)
- MT1G (metallothionein 1G)
- ST3GAL6 (ST3 beta-galactoside alpha-2,3-sialyltransferase 6)
- ITGB3 (integrin subunit beta 3)
- CNMD (chondromodulin)
- PMM2 (phosphomannomutase 2)
- ABCA4 (ATP binding cassette subfamily A member 4)
- RARB (retinoic acid receptor beta)
- TMEM97 (transmembrane protein 97)
- PMPCA (peptidase, mitochondrial processing subunit alpha)
- ATP2B1 (ATPase plasma membrane Ca2+ transporting 1)
- HADHA (hydroxyacyl-CoA dehydrogenase trifunctional multienzyme complex subunit alpha)
- CBL (Cbl proto-oncogene)
- NPBWR2 (neuropeptides B and W receptor 2)
- CEP57 (centrosomal protein 57)
- MEIS3P1 (Meis homeobox 3 pseudogene 1)
- MTMR7 (myotubularin related protein 7)
- RAD50 (RAD50 double strand break repair protein)
- DDX28 (DEAD-box helicase 28)
- CTNNA2 (catenin alpha 2)
- NBR1 (NBR1 autophagy cargo receptor)
- TAF1A (TATA-box binding protein associated factor, RNA polymerase I subunit A)
- FLJ42627 (uncharacterized LOC645644)
- GOLGA2 (golgin A2)
- AP1S2 (adaptor related protein complex 1 subunit sigma 2)
- KCNK1 (potassium two pore domain channel subfamily K member 1)
- POU5F1P4 (POU class 5 homeobox 1 pseudogene 4)
- TBXA2R (thromboxane A2 receptor)
- BDH2 (3-hydroxybutyrate dehydrogenase 2)
- PNLIPRP2 (pancreatic lipase related protein 2 (gene/pseudogene))
- CCND2 (cyclin D2)
- VPS26C (VPS26 endosomal protein sorting factor C)
- CD93 (CD93 molecule)
- PKP3 (plakophilin 3)
- DPT (dermatopontin)
- DPM2 (dolichyl-phosphate mannosyltransferase subunit 2, regulatory)
- MELK (maternal embryonic leucine zipper kinase)
- ETV2 (ETS variant transcription factor 2)
- HEMK1 (HemK methyltransferase 1, mitochondrial release factors N(5)-glutamine)
- ITCH (itchy E3 ubiquitin protein ligase)
- PTPRO (protein tyrosine phosphatase receptor type O)
- CCR9 (C-C motif chemokine receptor 9)
- PLPBP (pyridoxal phosphate binding protein)
- WASHC3 (WASH complex subunit 3)
- ECEL1 (endothelin converting enzyme like 1)
- NCR3 (natural cytotoxicity triggering receptor 3)
- DGKG (diacylglycerol kinase gamma)
- EDEM3 (ER degradation enhancing alpha-mannosidase like protein 3)
- LONP2 (lon peptidase 2, peroxisomal)
- PTK2B (protein tyrosine kinase 2 beta)
- MAPKAPK5-AS1 (MAPKAPK5 antisense RNA 1)
- AASS (aminoadipate-semialdehyde synthase)
- PHGDH (phosphoglycerate dehydrogenase)
- UBQLN2 (ubiquilin 2)
- AIRIM (AFG2 interacting ribosome maturation factor)
- TSPOAP1 (TSPO associated protein 1)
- APEH (acylaminoacyl-peptide hydrolase)

Down-regulated or lower (44):
PTK2, IKBKB, EIF4EBP1, C2CD2, ELAVL1, KCNK15, FGFR2, DNAJC15, NUP133, MRM2, BRD4, ERBB2, PHC1, KIFBP, ALG12, FEV, CARD10, FZD7, ALDH7A1, IGFALS, LSR, COX7A2, ANXA2P3, ASS1, ANAPC5,
ENTPD4, HNF4A, KYAT3, ASGR2, NRG1, WDR83OS, CRYBB1, KEAP1, FTSJ1, ANKRD2, COL2A1, COX7B, CNOT7, BCAT1, CNOT4, SKP1, OXSM, GRM8, BCAR3
